Set: CRCGN015_MCF10A_48H:F08
Species: Homo sapiens
Database: Harmonizome dataset Carcinogenome Chemical Perturbation Carcinogenicity Signatures
Description: hexachlorocyclopentadiene 33.82 um perturbation at 48 h in MCF10A (Carcinogenome)
Set type: small molecule perturbation
Association: gene-small molecule perturbation associations by differential expression of gene following small molecule perturbation
Measurement: gene expression by L1000 assay

Increased expression (3):
- SUV39H1 (SUV39H1 histone lysine methyltransferase)
- STAP2 (signal transducing adaptor family member 2)
- HSPE1 (heat shock protein family E (Hsp10) member 1)

Decreased expression (3):
CCNB2, ANXA3, FBXO21
